Organism: Homo sapiens
Source: Harmonizome dataset Tahoe Therapeutics Tahoe 100M Perturbation Atlas
Set type: drug perturbation
Association: gene-drug perturbation associations by differential expression of gene following drug perturbation
Measurement: gene expression by RNA-seq

Increased expression (100):
- SERPINE1 (serpin family E member 1)
- SERPINA1 (serpin family A member 1)
- AFDN (afadin, adherens junction formation factor)
- FBF1 (Fas binding factor 1)
- EEF2 (eukaryotic translation elongation factor 2)
- DDIT4 (DNA damage inducible transcript 4)
- LOC112694756 (uncharaterized LOC112694756)
- HSP90AB1 (heat shock protein 90 alpha family class B member 1)
- FNDC3B (fibronectin type III domain containing 3B)
- SRRM2 (serine/arginine repetitive matrix 2)
- VEGFA (vascular endothelial growth factor A)
- RALGAPA2 (Ral GTPase activating protein catalytic subunit alpha 2)
- SPTBN1 (spectrin beta, non-erythrocytic 1)
- RPS12 (ribosomal protein S12)
- A2M (alpha-2-macroglobulin)
- CAMTA1 (calmodulin binding transcription activator 1)
- FTH1 (ferritin heavy chain 1)
- FHIP1A (FHF complex subunit HOOK interacting protein 1A)
- RPL3 (ribosomal protein L3)
- BHLHE40 (basic helix-loop-helix family member e40)
- KTN1 (kinectin 1)
- TF (transferrin)
- ERRFI1 (ERBB receptor feedback inhibitor 1)
- DTNA (dystrobrevin alpha)
- WDR45B (WD repeat domain 45B)
- RPL37A (ribosomal protein L37a)
- HSPD1 (heat shock protein family D (Hsp60) member 1)
- ELL2 (elongation factor for RNA polymerase II 2)
- TNS1 (tensin 1)
- INSIG2 (insulin induced gene 2)
- RPS3 (ribosomal protein S3)
- MT2A (metallothionein 2A)
- ERO1A (endoplasmic reticulum oxidoreductase 1 alpha)
- PTTG1IP (PTTG1 interacting protein)
- MAN1A1 (mannosidase alpha class 1A member 1)
- HELZ (helicase with zinc finger)
- GSE1 (Gse1 coiled-coil protein)
- DYRK1A (dual specificity tyrosine phosphorylation regulated kinase 1A)
- TNFAIP3 (TNF alpha induced protein 3)
- PTPRM (protein tyrosine phosphatase receptor type M)
- PLEC (plectin)
- PDE8A (phosphodiesterase 8A)
- MACF1 (microtubule actin crosslinking factor 1)
- KCMF1 (potassium channel modulatory factor 1)
- PRRC2A (proline rich coiled-coil 2A)
- PTK2 (protein tyrosine kinase 2)
- RNF19A (ring finger protein 19A, RBR E3 ubiquitin protein ligase)
- SF3B1 (splicing factor 3b subunit 1)
- MDM2 (MDM2 proto-oncogene)
- RAPGEF1 (Rap guanine nucleotide exchange factor 1)
- ID2 (inhibitor of DNA binding 2)
- RBPJ (recombination signal binding protein for immunoglobulin kappa J region)
- CLTB (clathrin light chain B)
- GRK3 (G protein-coupled receptor kinase 3)
- NDRG1 (N-myc downstream regulated 1)
- ROBO1 (roundabout guidance receptor 1)
- STRN3 (striatin 3)
- NUP58 (nucleoporin 58)
- RPL13A (ribosomal protein L13a)
- PSME4 (proteasome activator subunit 4)
- ZNF292 (zinc finger protein 292)
- MAP3K2 (mitogen-activated protein kinase kinase kinase 2)
- NCKAP1 (NCK associated protein 1)
- EIF3A (eukaryotic translation initiation factor 3 subunit A)
- RPS6 (ribosomal protein S6)
- FBXO42 (F-box protein 42)
- SRRM1 (serine and arginine repetitive matrix 1)
- HNRNPA1 (heterogeneous nuclear ribonucleoprotein A1)
- ARHGAP12 (Rho GTPase activating protein 12)
- PDPK1 (3-phosphoinositide dependent protein kinase 1)
- WDFY2 (WD repeat and FYVE domain containing 2)
- RSRC2 (arginine and serine rich coiled-coil 2)
- NEDD4L (NEDD4 like E3 ubiquitin protein ligase)
- EFNA1 (ephrin A1)
- NFATC2 (nuclear factor of activated T cells 2)
- USP3 (ubiquitin specific peptidase 3)
- MAP4K3 (mitogen-activated protein kinase kinase kinase kinase 3)
- RACK1 (receptor for activated C kinase 1)
- FN1 (fibronectin 1)
- EEF1A1 (eukaryotic translation elongation factor 1 alpha 1)
- HOOK2 (hook microtubule tethering protein 2)
- KMT2C (lysine methyltransferase 2C)
- RPS17 (ribosomal protein S17)
- PCBP2 (poly(rC) binding protein 2)
- NACA (nascent polypeptide associated complex subunit alpha)
- RPL11 (ribosomal protein L11)
- MYO1B (myosin IB)
- PUM2 (pumilio RNA binding family member 2)
- RPL23 (ribosomal protein L23)
- RPL34 (ribosomal protein L34)
- MED13L (mediator complex subunit 13L)
- PCGF5 (polycomb group ring finger 5)
- BTAF1 (B-TFIID TATA-box binding protein associated factor 1)
- ZMIZ1 (zinc finger MIZ-type containing 1)
- CPE (carboxypeptidase E)
- ZNF451 (zinc finger protein 451)
- SLC41A2 (solute carrier family 41 member 2)
- APOA1 (apolipoprotein A1)
- YAP1 (Yes1 associated transcriptional regulator)
- BIRC3 (baculoviral IAP repeat containing 3)

Decreased expression (100):
- IGF2 (insulin like growth factor 2)
- AKAP12 (A-kinase anchoring protein 12)
- EHBP1 (EH domain binding protein 1)
- GPC6 (glypican 6)
- MAML2 (mastermind like transcriptional coactivator 2)
- ITGA2 (integrin subunit alpha 2)
- SERPINA3 (serpin family A member 3)
- SLC38A2 (solute carrier family 38 member 2)
- IGFBP1 (insulin like growth factor binding protein 1)
- GAPDH (glyceraldehyde-3-phosphate dehydrogenase)
- STAT1 (signal transducer and activator of transcription 1)
- TPT1 (tumor protein, translationally-controlled 1)
- ASPH (aspartate beta-hydroxylase)
- CP (ceruloplasmin)
- APOA2 (apolipoprotein A2)
- VCL (vinculin)
- ZBTB20 (zinc finger and BTB domain containing 20)
- NPAS2 (neuronal PAS domain protein 2)
- TM4SF1 (transmembrane 4 L six family member 1)
- FRMD5 (FERM domain containing 5)
- RPS24 (ribosomal protein S24)
- PTCHD4 (patched domain containing 4)
- GMDS (GDP-mannose 4,6-dehydratase)
- EIF2AK2 (eukaryotic translation initiation factor 2 alpha kinase 2)
- ZMYND8 (zinc finger MYND-type containing 8)
- RIGI (RNA sensor RIG-I)
- DNAH17 (dynein axonemal heavy chain 17)
- PITPNC1 (phosphatidylinositol transfer protein cytoplasmic 1)
- TMSB10 (thymosin beta 10)
- FOXP1 (forkhead box P1)
- DCBLD2 (discoidin, CUB and LCCL domain containing 2)
- ITGA1 (integrin subunit alpha 1)
- ITGAV (integrin subunit alpha V)
- PARP14 (poly(ADP-ribose) polymerase family member 14)
- MX2 (MX dynamin like GTPase 2)
- ROCK2 (Rho associated coiled-coil containing protein kinase 2)
- EGR1 (early growth response 1)
- GCC2 (GRIP and coiled-coil domain containing 2)
- DST (dystonin)
- MAGI2 (membrane associated guanylate kinase, WW and PDZ domain containing 2)
- EXT1 (exostosin glycosyltransferase 1)
- SOX5 (SRY-box transcription factor 5)
- GPC3 (glypican 3)
- GK (glycerol kinase)
- SNTB1 (syntrophin beta 1)
- RAPGEF5 (Rap guanine nucleotide exchange factor 5)
- RNF213 (ring finger protein 213)
- RERE (arginine-glutamic acid dipeptide repeats)
- PEG3 (paternally expressed 3)
- TPM4 (tropomyosin 4)
- FARP1 (FERM, ARH/RhoGEF and pleckstrin domain protein 1)
- STAU1 (staufen double-stranded RNA binding protein 1)
- DLC1 (DLC1 Rho GTPase activating protein)
- SP100 (SP100 nuclear body protein)
- KLF6 (KLF transcription factor 6)
- EIF4G3 (eukaryotic translation initiation factor 4 gamma 3)
- LAMA4 (laminin subunit alpha 4)
- CNKSR3 (CNKSR family member 3)
- GPAM (glycerol-3-phosphate acyltransferase, mitochondrial)
- PERP (p53 apoptosis effector related to PMP22)
- HSPA5 (heat shock protein family A (Hsp70) member 5)
- BPTF (bromodomain PHD finger transcription factor)
- UBC (ubiquitin C)
- TMEM123 (transmembrane protein 123)
- ZFHX3 (zinc finger homeobox 3)
- IFIH1 (interferon induced with helicase C domain 1)
- IMMP2L (inner mitochondrial membrane peptidase subunit 2)
- HMGA2 (high mobility group AT-hook 2)
- ANKRD1 (ankyrin repeat domain 1)
- FAM107B (family with sequence similarity 107 member B)
- ATP10A (ATPase phospholipid transporting 10A (putative))
- PDGFB (platelet derived growth factor subunit B)
- ZNFX1 (zinc finger NFX1-type containing 1)
- TNFSF14 (TNF superfamily member 14)
- IFI6 (interferon alpha inducible protein 6)
- JUN (Jun proto-oncogene, AP-1 transcription factor subunit)
- FERMT1 (FERM domain containing kindlin 1)
- ACSL3 (acyl-CoA synthetase long chain family member 3)
- SVIL (supervillin)
- PTMA (prothymosin alpha)
- PLSCR1 (phospholipid scramblase 1)
- AHNAK (AHNAK nucleoprotein)
- ATP1B1 (ATPase Na+/K+ transporting subunit beta 1)
- LMCD1 (LIM and cysteine rich domains 1)
- CALM2 (calmodulin 2)
- OSBPL10 (oxysterol binding protein like 10)
- TBC1D5 (TBC1 domain family member 5)
- SYN3 (synapsin III)
- RNASET2 (ribonuclease T2)
- NHSL1 (NHS like 1)
- PRKCA (protein kinase C alpha)
- PLA2G2A (phospholipase A2 group IIA)
- DNAH5 (dynein axonemal heavy chain 5)
- PTPRG (protein tyrosine phosphatase receptor type G)
- ACTN4 (actinin alpha 4)
- KYNU (kynureninase)
- SCN9A (sodium voltage-gated channel alpha subunit 9)
- PLCB1 (phospholipase C beta 1)
- PNPT1 (polyribonucleotide nucleotidyltransferase 1)
- ATP1A4 (ATPase Na+/K+ transporting subunit alpha 4)

Gene list: Abiraterone acetate_HepG2/C3A
Abiraterone acetate perturbation in HepG2/C3A cell line (Tahoe Therapeutics)
